PPARGC1A KD human GSE36879 sample 2871
Homo sapiens, Enrichr library Gene Perturbations from GEO

Study: GSE36879
Set type: genes differentially expressed after knockdown, knockout, mutation or overexpression of the named gene
Resource: http://www.ncbi.nlm.nih.gov/geo/

Up-regulated or higher (308):
ACSL3 ACTN1 ACTR3 ACVR1 AIM2 AKAP12 ALDH1A3 ANP32E ANXA1 ANXA2 AOPEP AP2S1 APLP2 ARPC2 AXL BAG3 BCL2A1 BIRC2 BLOC1S5 BNIP3 BTG1 BZW1 CADM1 CAV1 CAVIN3
CCNB1 CD55 CD59 CD9 CDC42EP3 CDCP1 CDIPT CDK2AP1 CEBPB CEMIP CEMIP2 CHRDL1 CIB1 CKAP4 CLEC2B CLIC1 CLTC CMTM6 COL4A1 COTL1 CPN1 CREB3L2 CSPG4 CTAG1A CTNNA1
DAAM2 DARS1 DEK DGUOK DOCK4 DSTN DUSP14 DUSP6 DYNLT3 EHBP1 EIF4A2 EIF4EBP1 ELK3 EMP2 ENC1 EXT2 EXTL2 FABP5 FAT1 FAU FIBP FNDC3B FXYD3 FXYD5 GALNT7
GAPDH GNAS GNG12 GRAMD1B GSTM3 H2AZ2 H3P6 HDGF HEG1 HK2 HMGA1 HMGB1 HMGB2 HMGCR HMGN2 HMGN3 HMGN4 HNRNPA1P10 HOXB2 HOXC6 HPCAL1 HSP90B1 IER3 IFNGR2 IGFBP3
IL13RA2 ILF2 IMPDH2 INHBA INPP5F IRAK1 ISG20 ITGA5 ITGB5 ITIH5 ITPRID2 JAK1 JARID2 KCNN4 KIF5B KIFAP3 KRT18 LAPTM4A LDHA LEF1 LEPROT LGALS1 LIF LINC00623 LOC100505584
LSM7 MAFF MAGED1 MAGED2 MAP2K1 MBNL1 MCAM MCL1 MEA1 MGAT5 MIA MIF MINPP1 MIR1244-3 MLLT11 MMADHC MORF4L2 MSN MT1F MT1G MT1H MT1HL1 MT1X MT2A MYH10
MYL6B NBPF10 NBPF14 NBPF15 NDRG1 NEDD8 NES NFKB1 NOMO2 NOTCH2 NOTCH2NLA NPPC NPTN NR4A2 NRIP3 NT5E NUSAP1 OAZ1 OLFML3 PAM PAPSS2 PCLAF PCOLCE PDIA4 PDIA6
PDLIM4 PFDN2 PFN2 PGAM1 PHC2 PHLDA2 PITPNC1 PLAT PLAUR PLOD3 PLP2 PLS3 PMP22 PNP POLR2F POLR2G POLR2H PPP2CB PPT1 PRC1 PRDX1 PRNP PRSS23 PSMA4 PSMB1
PSMB3 PSMB4 PSMC4 PSMD10 PSMD14 PTMA PTMAP5 RAB13 RAC1 RAD51AP1 RBPJ RBX1 REXO2 RHOC RND3 RPA3 RPL26L1 RPL32 RPN2 RPS20 RPS23 RPS26 RRAGA RSL24D1 RTN4
S100A10 S100A6 SDC4 SEC61G SEPTIN7 SERF2 SERPINA3 SERPINE2 SH2B3 SH3BGRL3 SH3BP5 SLC20A1 SLC26A2 SLC35G2 SLC38A2 SLC39A6 SLC5A3 SMAGP SMURF2 SNRPB SNRPB2 SNRPD2 SNRPD3 SNRPG SOX9
SPATS2L SPON2 SPRY4 SRI SRPX SSBP1 SSR2 ST3GAL5 STK32B STRAP TAC1 TAF10 TAGLN2 TFAP2C TGFBI TGOLN2 TIMP1 TM4SF1 TMA7 TMEM158 TNC TNS3 TOMM6 TOP1 TOP2A
TPRKB TRAPPC4 TRIOBP TRMT112 TSC22D1 TSPAN13 TUBA1B TUBA1C TUBB TUBB3 TUBB6 TUBG1 TXNIP TXNL1 UAP1 UBB UBE2C UBE2D3 UBE2E3 UBE2K UBE2N UBE2S UBL5 USP11 UXS1
VIM VKORC1 VWA5A WDR26 WWTR1 XYLT1 ZBTB38 ZCCHC24

Down-regulated or lower (292):
ACADM ACTB ADAR ADI1 AIFM1 AKIRIN1 ALDH9A1 ALDOA ALG5 ANP32B ANXA5 AP1S2 ASAH1 ATP1A1 ATP1B1 ATP5F1A ATP5F1B ATP5F1C ATP5F1D ATP5F1E ATP5MC3 ATP5ME ATP5MF ATP5MG ATP5PB
ATP5PD ATP5PF ATP5PO ATP6V1A AURKAIP1 B4GALT5 BTBD1 BZW2 C11orf58 C1QBP C5orf15 CANX CAP1 CAPN3 CAPZA1 CCN3 CD63 CISD1 CNBP COL5A2 COMMD8 COQ9 COX4I1 COX5A COX5B
COX6A1 COX6B1 COX6C COX7A2 COX7A2L COX7B COX7C COX8A COXFA4 CPOX CRYL1 CS CSTB CTSA CTSC CTSL CYC1 CYCS DAZAP2 DCT DCTPP1 DDT DLD DUS1L DYNC1I1
ECM1 EDNRB EEF2 EI24 EIF3K ENAH ENO1 FASTKD1 FTH1 FTH1P5 FTL GALE GARS1 GDF15 GGCT GHITM GLO1 GLRX5 GNG5 GNPDA1 GNPTAB GOLGA4 GOT1 GOT2 GPI
GPM6B GPNMB GPX1 GSTK1 GSTO1 GTF3A GYG1 GYPC H2AZ1 H3-3B HDDC2 HEBP1 HIGD1A HIGD2A HLA-DRA HSP90AA1 HSPA9 HSPD1 HTATIP2 ID1 ID3 IDH1 IER5 IL24 IMMT
INPP4B IRS2 JTB KAT2B LAPTM4B LDHB LGALS3 LGALS3BP LHFPL2 LIMA1 LITAF LPXN LRPPRC LRRC47 LYPD1 LYSET MDH1 MDH2 MEAF6 MFSD12 MGP MGST3 MITF MRPL12 MRPL15
MRPL34 MRPL35 MTIF2 MXI1 MYC MYL12B MYL6 MYO10 NARS1 NAV2 NBL1 NDUFA1 NDUFA3 NDUFA5 NDUFA6 NDUFA8 NDUFAB1 NDUFAF4 NDUFB1 NDUFB3 NDUFB4 NDUFB5 NDUFC1 NDUFS2 NDUFV1
NEFL NGRN NHP2 NIBAN1 NIPSNAP2 NIT2 NME1-NME2 NQO1 NQO2 NSA2 NUCLEOLIN NUP43 OSBPL9 PARL PCDH7 PCNA PDHA1 PEBP1 PFKM PHB2 PIK3C2A PIR PLP1 PLSCR1 PMEL
POLR1D POLR3K POM121C POP4 PPA1 PPIF PRAME PRDX2 PROS1 PSAP PTTG1IP QARS QDPR QPCT RAB38 RAB5IF RAN RBM3 RDH14 RNF144A RNF4 RPL19 RPL21 RPL27 RPL29
RPL9 RPS15 RPS27 RPS6KA5 RRAGD RRS1 S100B SDCBP SDHA SEC11A SERINC5 SET SETP4 SHLD2 SHTN1 SLC19A2 SLC1A4 SLC25A3 SLC25A4 SLC25A5 SLC25A6 SLC43A3 SLC7A5 SOAT1 SPHK1
SPP1 SRM SSR4 SSX2B STK26 STRA13 STX3 TBC1D16 TBCA TFAM TFRC TGDS TIMCC TIMM13 TIMM17A TIMP2 TMBIM6 TMED10 TMX2 TOMM7 TRAP1 TRIM37 TUFM TXN2 TYR
UBL3 UPP1 UQCR10 UQCR11 UQCRB UQCRC1 UQCRC2 UQCRFS1 UQCRH VBP1 VDAC1 VDAC2 VPS35 WDR82 YWHAB YWHAZ ZNF106
